Gene list: Ouabain (Octahydrate)_SNU-1
Species: Homo sapiens
Database: Harmonizome dataset Tahoe Therapeutics Tahoe 100M Perturbation Atlas
Description: Ouabain (Octahydrate) perturbation in SNU-1 cell line (Tahoe Therapeutics)
Set type: drug perturbation
Association: gene-drug perturbation associations by differential expression of gene following drug perturbation
Measurement: gene expression by RNA-seq

Increased expression (100):
CENPF, PPP3CA, ELOVL5, EZR, MKI67, BRD2, HSP90B1, ANXA1, GOLGA4, DIAPH3, SMC4, CRY1, HSP90AA1, ECT2, CITED2, TOP2A, SGMS2, ANLN, MED13, PHLDA1, SFPQ, SON, RAB7A, PABPC1, TMF1,
ASH1L, SRRM2, NIPBL, NUP58, ARL5B, UBA6, FOS, DIAPH1, BRD4, COPA, RFC3, RPL3, TPX2, RCOR1, LATS2, ZFAND3, CKAP2, INO80, FNDC3B, RBM25, TEAD1, CTNNAL1, FNIP1, RTN4, SEC31A,
ARF4, NOCT, PSME4, BCLAF1, RBPJ, PPP1R15A, HNRNPC, DSCAM, YAP1, PLK2, KMT2E, FOSB, NAV2, BLZF1, KPNA4, TBC1D15, NUP153, QKI, ANKHD1, ARIH1, MYOF, RLF, GLS2, SUCO, GATAD2B,
ATAD2, LOC102724023, CCNH, CAMTA1, PCBP2, HSPH1, MARK3, ZC3H11A, JUN, ASCC3, APLP2, CENPE, ZBTB11, FAT1, SRP54, AFF4, REL, ERRFI1, NFKB1, DYRK1A, SPTY2D1, KDM6B, NUP98, NUSAP1, RSRC2

Decreased expression (100):
- GAPDH (glyceraldehyde-3-phosphate dehydrogenase)
- IMMP2L (inner mitochondrial membrane peptidase subunit 2)
- PDE4D (phosphodiesterase 4D)
- SCD (stearoyl-CoA desaturase)
- VCL (vinculin)
- FLNB (filamin B)
- AHNAK (AHNAK nucleoprotein)
- EGFR (epidermal growth factor receptor)
- FOXP1 (forkhead box P1)
- TMSB4X (thymosin beta 4 X-linked)
- PKM (pyruvate kinase M1/2)
- PTMA (prothymosin alpha)
- ADAM10 (ADAM metallopeptidase domain 10)
- ENOX1 (ecto-NOX disulfide-thiol exchanger 1)
- SMYD3 (SET and MYND domain containing 3)
- INPP4B (inositol polyphosphate-4-phosphatase type II B)
- NBEA (neurobeachin)
- EFNA5 (ephrin A5)
- PRELID2 (PRELI domain containing 2)
- ZBTB20 (zinc finger and BTB domain containing 20)
- TPT1 (tumor protein, translationally-controlled 1)
- RBMS3 (RNA binding motif single stranded interacting protein 3)
- SERPINB1 (serpin family B member 1)
- GCNT1 (glucosaminyl (N-acetyl) transferase 1)
- PYGB (glycogen phosphorylase B)
- NPAS2 (neuronal PAS domain protein 2)
- MINDY2 (MINDY lysine 48 deubiquitinase 2)
- B3GALT1 (beta-1,3-galactosyltransferase 1)
- S100A6 (S100 calcium binding protein A6)
- ANK2 (ankyrin 2)
- PDGFC (platelet derived growth factor C)
- AGAP1 (ArfGAP with GTPase domain, ankyrin repeat and PH domain 1)
- GLI2 (GLI family zinc finger 2)
- TJP1 (tight junction protein 1)
- PGK1 (phosphoglycerate kinase 1)
- CACNB4 (calcium voltage-gated channel auxiliary subunit beta 4)
- ZEB1 (zinc finger E-box binding homeobox 1)
- PDE4B (phosphodiesterase 4B)
- ZMYND8 (zinc finger MYND-type containing 8)
- SSBP2 (single stranded DNA binding protein 2)
- TMEM65 (transmembrane protein 65)
- ERO1A (endoplasmic reticulum oxidoreductase 1 alpha)
- STAT1 (signal transducer and activator of transcription 1)
- LOC112694756 (uncharaterized LOC112694756)
- RPL35A (ribosomal protein L35a)
- NFIA (nuclear factor I A)
- FHIT (fragile histidine triad diadenosine triphosphatase)
- TBC1D5 (TBC1 domain family member 5)
- HDAC9 (histone deacetylase 9)
- ACTG1 (actin gamma 1)
- RPS19 (ribosomal protein S19)
- DLG1 (discs large MAGUK scaffold protein 1)
- TRERF1 (transcriptional regulating factor 1)
- METTL15 (methyltransferase 15, mitochondrial 12S rRNA N4-cytidine)
- GLI3 (GLI family zinc finger 3)
- RPL11 (ribosomal protein L11)
- RPL26 (ribosomal protein L26)
- DIAPH2 (diaphanous related formin 2)
- CDC42BPA (CDC42 binding protein kinase alpha)
- DOCK3 (dedicator of cytokinesis 3)
- CCND1 (cyclin D1)
- MYO5C (myosin VC)
- CPED1 (cadherin like and PC-esterase domain containing 1)
- BABAM2 (BRISC and BRCA1 A complex member 2)
- RPLP1 (ribosomal protein lateral stalk subunit P1)
- RPLP0 (ribosomal protein lateral stalk subunit P0)
- TBC1D22A (TBC1 domain family member 22A)
- MACROD2 (mono-ADP ribosylhydrolase 2)
- HDLBP (high density lipoprotein binding protein)
- PPP1R9A (protein phosphatase 1 regulatory subunit 9A)
- RPL34 (ribosomal protein L34)
- RPL12 (ribosomal protein L12)
- RPS23 (ribosomal protein S23)
- EXOC6B (exocyst complex component 6B)
- CAMKMT (calmodulin-lysine N-methyltransferase)
- RAD51B (RAD51 paralog B)
- RPL19 (ribosomal protein L19)
- ZNF217 (zinc finger protein 217)
- PHF3 (PHD finger protein 3)
- RPL13A (ribosomal protein L13a)
- LPP (LIM domain containing preferred translocation partner in lipoma)
- NFE2L2 (NFE2 like bZIP transcription factor 2)
- PTPRG (protein tyrosine phosphatase receptor type G)
- RPL31 (ribosomal protein L31)
- ARL15 (ARF like GTPase 15)
- GARS1 (glycyl-tRNA synthetase 1)
- RERE (arginine-glutamic acid dipeptide repeats)
- KLF3 (KLF transcription factor 3)
- ARL4C (ARF like GTPase 4C)
- RPS24 (ribosomal protein S24)
- RPS8 (ribosomal protein S8)
- MYCBP2 (MYC binding protein 2)
- CAMK1D (calcium/calmodulin dependent protein kinase ID)
- EXT1 (exostosin glycosyltransferase 1)
- EIF4A2 (eukaryotic translation initiation factor 4A2)
- PIWIL1 (piwi like RNA-mediated gene silencing 1)
- OSMR (oncostatin M receptor)
- RPL9 (ribosomal protein L9)
- TNFRSF11B (TNF receptor superfamily member 11b)
- ALDH3A2 (aldehyde dehydrogenase 3 family member A2)
